Gene list: dicloxacillin-3307
Species: Homo sapiens
Database: Harmonizome dataset CMAP Signatures of Differentially Expressed Genes for Small Molecules
Set type: small molecule perturbation
Association: gene-small molecule associations by differential expression of gene following small molecule perturbation
Measurement: gene expression by microarray

Increased expression (97):
PSMB2, CLCN6, ZBTB43, ZNF652, CYTH1, GJA9, PTAFR, TAOK2, PTPRCAP, ZBTB18, OGA, PIGR, CFLAR, MED18, TFPI, LRRFIP1, PCDHGA10, CRIP1, TMC5, BCL2L2, ADAM22, PHLPP2, HDAC5, VIPR2, HBEGF,
TAOK1, ZNF589, KRT24, SREBF2, FBXW4P1, MX1, ONECUT2, NUP188, ATM, MNMIP1, REPS1, FADS3, SPEG, SSTR5, ARTN, CD22, APOE, RABGAP1, NDOR1, RHEB, STX7, SERHL2, DNAJC28, MINAR1, CTBP2,
GNL3L, ZMIZ2, GSTT4, PAFAH2, ARNT, ZNF286A, KCNJ5, SRSF7, CLDN11, KLHL20, HEG1, CDH10, AGAP2, TRIM21, NGLY1, UBQLN4, CDC14B, BTBD8, IRS2, PQBP1, CXXC4, MAFF, GUSBP3, SLC7A11, HFE,
DENND5B, MAP3K1, SUZ12P1, FGFR1, DYNC1LI2, HLA-A, CNGB3, TNFRSF25, ZCCHC14, RPS4Y1, RNFT1, MAN1A2, ZBED4, FBXW10B, NBL1, MR1, PTEN, RGS12, WHRN, DENND2B, CRYBG3, TENT5C

Decreased expression (99):
SFT2D2, SETD1A, MAP3K2, NPTX1, ACTL8, LHPP, VGF, METTL16, PIK3R2, WDR41, PCDHGB5, USP27X, DRC8, IFI35, GPR176, RFTN1, CHST10, TLR2, TCTN1, TFF2, FBXL7, LY6D, RAI14, ZNF446, TNRC6B,
SULT2B1, PIP5K1A, CGREF1, TAGLN, MTERF1, CCDC69, OCLM, RNF121, PEX26, ZNF675, XAB2, MICOS10P1, C5AR2, LARP6, BTF3P12, PLEKHB1, POMT2, FBXW7, H1-0, PMEL, ADAP2, FGGY, IFT54, ZIC3, GLS2,
PLAC1, SPON2, TPSG1, GTF3C5, C14orf93, HIVEP3, SUN2, GMPR, ALPK1, GID4, PCDHB3, RIN2, RPGR, ZNF205, BMP4, ZNF493, A4GALT, RNASEL, RAB3IL1, INPP5J, PDK1, CTNNBIP1, PPP2R3B, TMEM121, DAGLA,
RNF43, H3C2, IRF1, TBX19, LTC4S, PLCXD1, ZNF816, PADI1, PTDSS2, FKBP10, SCAMP5, PMCHL1, AGMAT, STARD3, FOSL1, WDR91, SAYSD1, ASAP1-IT1, PGR, NPM3, S100A4, PPP1R3C, ARRB1, CDADC1
